6hr cycloheximide (part 2 of 2)
Rattus norvegicus, Enrichr library TG GATES 2020

Set type: genes differentially expressed in rat or human cells and tissues after a compound
Resource: https://toxico.nibiohn.go.jp/english/

Genes, continued:
Zfand4, Golm1, Ppp1r7, Agl, Fiz1, Ap1s2, Dmxl1, Fasn, Grb14, Sh2b3, Ulk2, Bltp1, Jak3, Cop1, Wdr82, Ei24, Mrpl39, Sft2d2, Mpst, Col4a5, Rmdn2, Mocs2, Bnip3l, Bmf, Supt20h,
Pik3ap1, Ipo11, Uroc1, Nherf2, Peds1, Hrk, Kcnj8, Slc23a2, Reck, Inhbe, Tmem17, Akr1c19, Irak1bp1, Slc4a2, Mrps14, Gtf2h4, Sod2, Csk, Ankrd49, Pigo, Fstl1, Srsf9, Ano7, Srek1, Lyst,
Rif1, Plpp3, Btg1, Cnn3, Men1, Psmd12, Sowahb, Tnrc6b, Anxa1, Acd, Sema3c, Timm9, Ift46, Calu, Klhl21, Sptbn1, Hdac3, Clec4a1, Rsbn1, Efhd1, Sack1h, Amigo1, Elovl1, Afg2a, Tnrc6a,
Calhm6, Col1a2, Grn, Arhgap39, Abhd6, Tle3, Micall1, Mcm4, Sdcbp2, Prkag2, Tm9sf2, Fbxo21, Golim4, Fer1l5, Extl1, Alkbh1, Plod1, Paqr4, Rnf149, Gdf11, Ugt2b1, Trmt2a, Cdca7, Nipsnap1, Maf1,
Tshz2, Bcl9l, App, Slc16a6, Sectm1b, Klhl9, Rnft1, Fgf1, Polr3h, Ube2d1, Gdi2, Wt1, Arf6, Tlr8, Polr1b, Pcgf1, Esrrg, Reps2, Adam10, Zfp772, Mpdz, Pbxip1, Hikeshi, Pcnx1, Reg3b,
Hdac6, Cd4, Galnt1, Mapkap1, Runx3, Gps1, Slc1a4, Armc9, Pias1, TRIM30E-PS1, Adsl, Slc25a23, Mitd1, Sdc2, Ddx27, Alad, Pgp, Foxp1, LOC102547700, Bap1, Dctpp1, Rps5, AY036118, Eef1e1, Upp1,
Il1rn, Ptpn3, Armc10, Enpp2, Cdk18, Id3, Ciapin1, Gypc, Hyal2, Elovl6, Lto1, Stau2, Yipf1, B3galt4, Virma, Rbms1, Cd46, Srsf2, Pomt1, Slfn2, Psmb2, Spns1, Pex5, Ldhb, Mmp14,
Kif5b, Dock8, Plekhm1, Lipa, Cxcl3, Thumpd3, Hectd2, Tmem160, Prelid1, Atp10d, Rsad2, St3gal2, Sanbr, Gulo, Vma22, Zfp568, Mat1a, Tle5, Nap1l4, Bscl2, Zc3h7b, LOC102554026, Ddx51, Nufip2, Srxn1,
Rarg, Tcf21, Hibch, Maoa, Apip, Glud1, Dctn4, Gmnn, Napg, GM9833, Rad1, Ptpn6, U2af1, Atp6v0a2, Serpind1, Rnaseh2a, Dbr1, Champ1, Dimt1, Rara, Ap2s1, Dpm1, Lrrc4c, Smarcal1, Gba1,
Osbpl9, Camlg, Cox15, Rnf39, Parp9, Capn2, MFSD14A, Nrbp1, Maged2, Mbl1, Rbm27, Pten, Tep1, Slc50a1, Ebi3, Cars1, Actr1a, Dennd10, Plau, Tcp11l2, Atp11c, Steap4, Txndc16, Tcn2, Parm1, Rela,
Kdm5a, Fjx1, Samd8, Eif1a, Ccpg1, Rabl2, Lonp2, Mrpl40, Ccnl2, Nod1, Tcp11l1, Vps41, Ddx5, Psen2, Igf2bp1, Yif1a, Nrp1, Kansl3, Btbd2, Wars1, Galnt2, Fxyd2, Slc2a6, Selp, Tmem106c,
Inhbb, Prmt5, Rptor, Alg9, Zfp281, Glyatl2, Katnb1, Hsd17b13, Strn3, Rnf34, Lclat1, Snx4, Hspa4l, Skida1, Cdk2ap2, Pgap3, Trappc14, Cyrib, Inip, Abcd3, Zbtb1, Vwf, Gtf2f2, Slc35b3, Suco,
Gtf2f1, Vdac2, Plxdc1, LOC100910424, Timm10, Cep120, Ptprz1, Olr59, Ptpa, LOC100912167, Ranbp2, Tlcd3a, Retreg2, Ccnq, Spry2, Agpat4, Eml1, Dusp22, Hpse, Gclc, Spint2, Tmem41b, Arid4a, Rab10, Setd7,
Mal2, Tnrc18, Nde1, Cd2bp2, LOC100909928, Litaf, Zfyve9, Mettl16, Klc1, Tsc22d1, Galk1, Pcbp1, Asl, Zfp385b, Ifnlr1, Zfp467, Pter, Tmem50a, Acbd5, Hnrnpf, Mid2, Zfp111, Ihh, Cks1b, Ssr1,
Snrnp40, Mbnl1, Eipr1, Cldn12, Fkbp4, Fdft1, Bltp2, Tcf20, Sbf1, Hpf1, Patl1, Pde6d, Pex11a, Tank, Lamtor4, Cdc42ep4, Ccdc3, Slc27a5, Siah2, Cyria, Sap130, Kctd9, Gpx7, Med10, Zeb2,
Lig3, LOC102548199, Junb, Sfrp1, Cdyl, Rgp1, Sap30l, Inhba, Commd8, Psmd1, Foxn3, Slc35d2, Il13ra2, Ccl26, Ric8a, Sdhaf3, Ccdc17, Nck1, Nnt, Olfml3, Lrrfip2, Slc7a6, Khdc4, Cuedc2, Afmid,
Sema3d, Eef1akmt2, Ube2n, Smurf2, Rnf217, Ltbp4, Ap2a2, Zfp217, Cfap410, Cbr4, Steap2, Fkrp, Casp1, Il1r2, Nfatc3, Daglb, LOC100909675, Shroom2, Ercc8, Spry4, Uspl1, Tmem63c, Zfp652, Adam9, Gas5,
Cd82, Hps1, Gnpda1, Anks4b, Acacb, Lysmd4, Nudt16l1, Lrat, Tmem51, Ces1e, Elk3, Fastkd5, Rhoj, Antxr2, Plekha1, Vcpip1, Sdhaf2, Bcat2, Strada, Rnf44, Dchs1, Fam78a, Tpmt, Smim26, Chordc1,
Ankrd33b, Kcne4, Gng12, Qng1, Tnfsf12, Atp2a2, Rps6ka1, Arhgap24, Usp25, Tmlhe, Sbds, Mamdc2, Large2, Ppt1, Prrc2c, Zc3h11a, Usp36, Pes1, C1h10orf143, Colec12, Mapk12, Taf6l, Vps26a, Saraf, Stoml1,
Phrf1, Myo6, Scarb2, Nme7, Ralbp1, Ccnd3, Rnf187, Myo1b, Zfp457, Igfbp1, Ncdn, Orc4, Irgm2, Dcps, Tmem59, Olfml2b, Nob1, Ginm1, Gla, Ipo7, Batf3, Abl2, Pkd2, LOC102546784, C5ar1,
Kdm1b, Taf3, Serpinb1a, Tssc4, Irf1, Abcb6, LOC102553541, Skil, Sting1, Eva1b, Eif3m, Ptp4a2, Cflar, Ahcy, Mcm6, Mia3, Cdkn1b, Lsm14a, Urad, Rfx7, Nfe2l1, Ubxn8, Ppargc1b, Btrc, Sulf1,
Tbc1d14, Sf1, Kiaa1671, Dmac2l, Rnf8, Dnase2b, Arl5c, Zswim7, Psmg2, Tefm, Wsb1, Znhit3, Fcmr, Rraga, Sh3bp5l, Flcn, Stk24, Taok3, Wdr11, C2h1orf52, Nek1, C1h11orf58, Cxcr4, LOC100912449, Serpine2,
Bptf, Atp6v1b2, Mon1a, Sdhd, Acad10, Srsf11, Gpbp1, Slc20a2, Noc4l, Dram2, Vamp1, Tfr2, Pex19, Stimate, Ppil4, Hp1bp3, Cntn5, Nr2f6, Ripk4, Pip4k2b, Trim35, Ttc1, Ier3, Macrod2, Suv39h2,
Ip6k1, Mrpl20, S100a9, Gpatch8, H2AW, Dhfr, Sgms1, Zfr, Enpp5, Rbm18, Arap1, Fbxo28, Cln8, Shq1, Nol11, Pim1, Creb3, Cby1, Angel2, Ivns1abp, Dusp19, Tfe3, Lrrc8d, Rcan2, Usp10,
Pcca, Get1, Polr1f, Kmt5c, Cxxc5, Tmem176a, Timm21, Tpp1, Ddb1, Psen1, Trim28, Cyp7a1, Kiaa0040, Sox18, Mta3, Ppp1r12a, Actn2, Nsd3, Ppfibp1, Lcp2, Coprs, Map2k5, Prxl2c, Ing2, Slc25a48,
Ccser2, Ptcd3, Zfp213, Ca7, Ttyh3, Rsrc2, Tmem205, Uri1, Cep152, Ngrn, Iws1, Plcl2, Otud6b, Cep15, Adtrp, Jmjd1c, Pepd, Zmynd8, Fkbpl, Gnl3, F3, Anxa2, Ttc36, Rnf170, Caprin2,
Wdr75, Prkd3, Rin3, Slc67a2, Dph3, Zfhx4, Pex5l, Lima1, Tle2, Appl1, C4h2orf42, Tiam1, Slc25a11, Zswim4, Ipp, Prune2, Skic3, Rnf128, Nsun2, Ube2e3, Eif4e2, Gnpat, Srd5a1, Mms22l, Nifk,
Gse1, Tbcd, Hsf1, Gpx3, Atp9b, Gmip, Trappc11, Hip1, Nudt16, Kng2, Map3k6, Ackr3, Ikbkb, Nabp1, Rpe, Zfp644, Spsb3, Erc1, Ankhd1, Crb3, Palld, Mmp19, Tatdn2, Xpa, MTERF1A,
Scaf11, Dph5, Suox, Slc22a5, Gcsh, Copg2, Prkab1, C1h10orf88, Slc25a39, Cttnbp2nl, Dnaja3, Hsf2, Ctdsp2, Ehbp1, Zdhhc4, Slc33a1, Ccnh, Tnfaip8l3, Rarb, Pla2g15, Gpcpd1, Rlf, Mef2c, Tsc1, Lmtk2,
Adamts4, Rictor, Gpatch4, Bace1, Meis2, Rock2, Wdr25, Lilra5, Col14a1, Ncbp1, S1pr2, Parp14, Ccdc47, Bbox1, Rbm45, Acsm5, Rab4a, Epg5, Ldlrad3, Ldaf1, Acp3, Hfe, Zfp445, Rbms2, Mphosph6,
Frmpd4, Tada1, Arln, Nsun4, Ctnnbip1, Neu2, Ints6, Sclt1, Axl, Capn1, Ppcs, Tnfrsf1a, Tmem163, Nxt2, Antkmt, Phc2, Taf11l1, Traf4, Il33, Tmx4, Naa35, Sesn2, Bcap29, Tmem132a, Nudt12,
Snx33, C20h6orf89, Pgrmc1, Timm8a1, Hirip3, Zfhx3, Rnf6, Dgcr8, Adipor1, Hmg20b, Prkcsh, Fmo5, Cdc42ep1, Rab22a, Med15, Nle1, Anapc4, Rbm15, Fam3c, Tnrc6c, Atad3a, Ift74, Wwc1, Pigp, Ppara,
Erlin1, Neil1, Bcl2l11, Cyp17a1, Gss, Sdf2l1, Ubl5, Hadhb, Pafah1b2, Adprs, Abcb10, Cdk5rap3, Ccdc43, Ncln, Fundc1, Xbp1, Shtn1, Scyl3, Phldb2, Dlgap4, Pgm1, Rbpms, Ash1l, Rin2, Prss22,
Tbk1, Them4, Srp9, Ccl19, Gstk1, Gfus, Afp, Tmem248, Cyb561a3, Igfbp7, Arhgef15, Resf1, Dyrk2, Mast4, LOC102553883, Thnsl1, Srsf1, Msantd4, Dlg5, Tbc1d8, Myrf, Tbc1d1, Rhob, Smc6, Fbxo30,
Gart, B3glct, Gucy1b1, Dusp8, Atg9a, Ccdc159, L3mbtl3, Smg8, Stx18, Nhlrc3, Amigo2, Wfdc21, Cdt1, Lnx2, Ankfy1, Cfap20, Actc1, Ssu72, Cpne8, Zfp202, Pno1, Pde10a, Myo18a, Neurl3, As3mt,
Rrp7a, Sh3bgrl3, Commd7, Pbk, Clybl, Gamt, Wdr12, Mmp15, Pstk, Akr1d1, Noc2l, Tcf19, Fgfr3, Cep44, Fam168b, Trib2, Rab2a, Ptprb, Noct, Fh, Inpp5a, Ap5s1, Nup62, Nxt1, Nudcd1,
Snx21, Nadk, Tspan8, Myo16, Six5, Mtus1, Ccni, Btbd3, Ergic2, C11h21orf91, NCR3-PS, Rnf146, Ppp2ca, Ift54, Pawr, Crlf2, Zkscan1, Sema6a, Tgfb1, Cpsf6, Exosc10, Cyth3, Meox2, 6430548M08Rikl, Lrrc42,
Strbp, Coro7, Klf15, Mad2l1bp, Rgs10, B3gnt2, Pank3, Gnai2, Sptbn2, Relch, GM28035, Bmal1, Thrb, Tcerg1, Scamp3, Bdh1, Bicd2, Tp53rkb, Ppp1r16a, Ahsp, Zrsr2-ps1, Eif3a, Whamm, Batf, Ube4b,
Rcsd1, Trim47, Acaa2, Taf2, Rgs2, Acy3, Otud1, Myo10, Ankrd13c, Serinc5, Iftap, Tec, Gemin4, Ces1c, Nfkb2, Tulp3, Ggcx, Rest, Mthfsd, Mtmr6, Dgka, Epm2aip1, Adck2, LOC102548205, Extl2,
Tbc1d4, Vezf1, Mlycd, Cct5, Heg1, Riok3, P3h1, Fbxo4, Fkbp2, Manea, WDR20RT, Tsc22d2, Slc25a17, Grk5, Asxl1, Gripap1, Mark3, Ift27, Rbm25, Slc17a2, C8a, Gcnt3, Eid2, Gpr108, Podxl,
Pcnx3, LOC102554481, Cxcr2, Cldn25, Ubl4a, Aga, Ednra, Trib1, B3galt6, Pigz, Klf12, Nampt, Arrdc1, Hnrnpdl, Ppcdc, Clec1b, Il7, Ocrl, Mylk, Traf6, Cdc42ep5, Fkbp1a, Nt5c3b, Aox4, Fbxo45,
Ogt, Cyp2d4, Keap1, Afdn, Abhd17b, Wdfy2, Rnf5, Urod, Arhgap32, C10h17orf75, Hmox1, Slc30a4, Adgrg6, Zfp950l1, Ppm1k, Baz1b, Prr12, Lrrc45, Znrd2, Mpzl1, Golga5, Mpc1, Glrx2, Zfyve27, Slc38a7,
Cux1, Thtpa, Nfe2l2, Entpd4, Pick1, Trpc2, Clk1, Socs1, Bicral, Dcaf17, Herpud2, Plgrkt, Fam149a, Bcl3, Grhl3, Sec23b, Zbtb24, Twnk, Rab11fip5, Abhd4, Tmem39a, Tfpi2, Rab1b, Tyro3, Armc7,
Nudt22, Slc38a10, Klhl4, Slc7a2, Rhbdf1, Abi3, Mlh3, Gpr4, Cttn, Mtch2, Coq10a, Rrp8, Pdk2, Ccdc125, Snrpd1, Gna12, Erlin2, Phactr4, Ncoa3, Slc39a14, Nop58, Mpi, Sorl1, Hinfp, Selenom,
Snrpb2, Rora, Col5a2, Fcgrt, Ypel3, Prkra, Rnf13, Rab11fip4, Khdrbs3, Nln, Tax1bp3, LOC683192, Klf3, Nr1i3, Etl4, Gmpr2, Hagh, Sele, Zfp703, Slc9a9, Ube2s, Aasdh, Aven, Pdp2, Entrep1,
Lgals8, Nhsl3, Arhgap17, Sult1b1, Kat14, Fhl2, Helb, Mospd3, Slc35b2, Cyp1b1, Riok1, Lgals3, Slco3a1, Rad18, Eif1-ps3, Tmem68, Rnf213, Gimap4, Igf2bp3, Bad, Slc19a2, Fam3a, Tm7sf2, Lrp3, Ift57,
Zfp143, Atmin, Ddx21, Nagpa, Utp20, Zc3h15, Kdelr2, Zcchc14, Arpp19, Tmem150c, Acer2, Pdp1, Dnajc24, Rnf4, Nelfa, Zbtb7b, Krit1, Qprt, Tgs1, Clec10a, Amt, Prkaa1, Mtmr14, Ythdf2, Adgrf5,
Nr5a2, Rtel1, Emcn, Kdm6b, Fam117a, Bcar3, Pop1, Faap20, Nicn1, Snapc5, Acad9, Abracl, Tp53i11, She, Tab3, Naa15, Got1, St3gal3, Bcl10, Lyve1, Mtr, Polr1c, Ociad2, Rcn1, Klhdc2,
Prpf4b, Sel1l, Dlgap5, RNASET2A, Ddx10, Ddc, Scamp4, Rasa4, Tmed7, Ano9, Fam8a1, C1h19orf12, Ube2g2, Cited2, Scarb1, Txndc11, Per1, Dnajc21, Rbm26, Fbxl12, Bbs7, Rbck1, Tap2, Cfhr4, Slc17a5,
Slc20a1, Parp16, Zdhhc6, Cyb5r3, Gprc5c, Bzw1, Gm2a, Prelid3b, Tomm22, Usp18, Ids, Zfp777, Lrrc28, Pkd1, Zfp655, Tmco4, Kyat1, Dvl1, Usp6nl, Gosr1, Pdpk1, Cog7, Spcs2, Dennd5a, Amfr,
Usp1, Dpy30, Kdm8, Abhd15, Akap8l, Srebf2, Stk25, Uxs1, Mecom, Polr1e, Pgs1, Rbm5, Angel1, Dhx30, C7h19orf25, Fbxo38, Lrp5, Elovl2, Tprn, Tmem135, Naa30, Nol10, C1qtnf1, Cavin3, Pagr1,
Zswim8, Brd4, Mindy1, Actg1, Yipf5, Vapb, Esf1, Pum1, Plscr1, Cerk, Dpy19l1, Gata4, Smad1, Thsd4, Sepsecs, Dtx3l, Tex30, Hacl2, Iqsec1, Cdkn2aip, Pycard, Atf3, C5h1orf50, Atp6ap2, Maged1,
Ufsp2, Cnksr3, Zfp710, Cep250, Asgr2, Pak4, Sdcbp, Trmt5, Hipk1, Hars2, Ppp2r2d, Trappc6a, LOC102547990, Foxo3, Lhfpl2, LOC100909970, Tm2d3, Tmcc3, Pdia6, Pea15, H6pd, H3c1, Rbm39, Perp, Tfrc,
Cmpk2, Tmem234, Evi5, Sort1, Capn7, Itprid2, Lin37, Arl16, Pcgf2, Zfp729, Tagap, Agpat3, Snx10, Iars1, Gpt2, Tpd52, Ier5, Rbm34, Gcc2, Slc1a3, Phf7, Pdgfra, Thap12, Hnrnpu, Pdia4,
Serpina7, Slc22a17, Lyrm1, Scrn2, Twf1, Htatip2, Dusp6, LOC100911946, Glrx, Casp2, Klf6, Slc39a7, Ppm1g, Ppie, Cdk2, Gmps, Accs, Ctsa, Rrp15, Itpkc, P4ha2, Spon2, Tshz1, Ttc17, Cep164,
Ttc13, Sh2b2, Igf2r, Zdhhc2, LOC684841, Cebpb, Ube4a, Ripor2, Nipbl, Thbd, Dapk3, Ubiad1, Afap1l1, Lyz2, Tmx1, Bche, Pglyrp1, Ube3a, Ugcg, Cbx2, Gid4, Tmem216, Selenop, Snx16, Man1b1,
Hcfc1, Il18, Fdxr, Stap2, Nhlrc2, Zfp358, S1pr1, Lix1l, Cfap36, Eea1, Rapgef4, Ttc8, LOC501038, Zmym6, Emp1, Clic4, Wdr3, Nr4a3, Snrpb, Wars2, Pals2, Klc4, Atg14, Dnase1l3, Nckap1,
Magee1, Crybg2, A26C2, Nus1, Avl9, Glg1, Fmo4, Klf4, Tma16, Ctsl, Sra1, Pum2, Erap1, Ctf1, Polr1a, Pomk, Pcmtd1, Apex1, Odc1, Fto, Macroh2a2, Bambi, Camta1, Pycr3, Ptgr3,
Ddx47, Slc26a1, Nono, GM50478, Arfgap3, Plcb1, Tango6, Pcsk5, Has2, Pigu, Rnf103, Lrrc47, LOC102555644, Frmd4b, Luc7l3, Nfix, Ppm1h, Ifit1, Ppp4r2, Pabir1, Ggct, Ireb2, Foxo1, Chlsn, Mettl26,
Evi2a, Fbxl6, Bzw2, Myzap, Ptpra, Sult1c2a, Irf2bp2, Actn4, Lmo7, Preb, Adra2b, Plaur, Mysm1, Psmb9, Adh7, Lcmt2, Kat2b, Csnk1a1, Slk, Acaca, Ddx39a, LOC100911030, Bag5, Itpr2, Zfp709,
Tmem219, Tnpo2, Sertad2, Magt1, Znrf3, Fam89a, Il10ra, Etfb, Wdr24, Btc, EIF3J1, Sephs1, Wdr5b, Pcbp4, Sptssa, Mab21l2, Naa25, Muc13, Dhrs3, Ubn1, Slc27a2, Ralgapa1, Cyb561d2, Phf23, Slc66a3,
Spdl1, Nab1, Tns2, Acot1, Dnajc4, Yrdc, Zfp94, Rab30, Bpnt1, Pdgfrb, Rabep2, Herc4, Aggf1, Nlrc5, Tgfbi, Kcnj14, Ptprs, Cd86, Dus4l, Trim41, Clec4f, IRGM1, Epb41, Slc39a13, Gsdmd,
Hs3st1, Phf14, Clu, Per3, Camsap3, Ywhaz, Simc1, Ap3s2, Atf7ip, Nid2, Pja2, Plekhg5, Tyw3, Cct6a, Rnps1, Ca3, Mylip, Cln5, Nelfb, Clpx, Slc22a7, Wdr74, Piezo1, Il10rb, Ddx3x-ps1,
Hmgcr, Inpp5k, Zfp318, H1f6, Atp8a1, Eif6, Fbxl4, Plxnc1, Bag3, Htra3, Slc13a5, Limch1, Tecpr1, Lime1, Sun1, Vps35, Hook1, Ppp2r2b, Slfn9, Trmt10b, Taf1, Arid5a, Eif2ak2, Cmpk1, Gimap5,
Phaf1, Setd5, Dab1, Zfp764l1, Brd10, Sltm, Cmas, Usp2, Reln, Senp7, Chpt1, Ccl7, Comtd1, Creb5, Ackr5, Ubap1, Pxdc1, Sae1, Smad6, Slc4a4, Swsap1, Snrpa1, Dnajc3, Sumf1, Nfia,
Nudcd2, Ndrg3, Mdh1, B4galt6, Procr, Klf11, Timm22, Smim29, Sult1c3, Syncrip, Lrch1, Fam124a, Med4, Pm20d2, Slc38a6, Nit2, Ythdf3, Prdm10, Surf6, Zfx, Dido1, Tmem238, Safb2, Cars2, Col1a1,
Rgs16, Alg5, Uxt, Trpm7, Ppib, Cdh11, Sh3glb2, Ccar1, Srrd, Mgp, Tmem184b, Elovl5, Sertad1, Chchd3, Tspan12, Gusb, Ctdsp1, Ccng1, Nectin3, Rassf4, Arl8a, Magi3, Lpin2, Pigc, Clcn6,
Slc38a3, Gpam, Homer1, Cdc26, Hsp90b1, Ubr2, Herc3, Smad7, Negr1, Ing3, Mrpl10, Ccdc107, Tmem115, Gpn3, Gstcd, Rab11fip1, Kifc2, Tmx3, Slc1a5, Clptm1l, Topors, Impa1, Lias, Hmces, Lipe,
LOC100910558, Tmem50b, Tspan3, Xkr8, Retreg1, Usp42, Ppp1r15b, Fam110b, Prorsd1, Ferry3, Ggact, Phax, Emc1, Smyd4, Ndrg1, Rilpl2, Gar1, Polr3b, Washc3, Itgb1bp1, Cdadc1, Ncald, Chka, Sc5d, Otc,
Acsl5, Chi3l1, Dhrs13, Gsr, Clcn5, Sarnp, Chpf2, Katna1, Taf4b, Adss1, Utp25, Mink1, Slc29a3, LOC102554630, Letm2, Dpagt1, Cxcl16, Csnk1g3, Hgfac, Slc9d1, Smim15, Mmp9, Igsf23, Sart3, Dhrs1,
Apol7a, Icoslg, Eps15, Zfp706, Pnkp, Dync1li2, Aurka, Zkscan3, Cyp2e1, GM10698, Acadsb, Abtb1, Nup205, Ktn1, Polr1g, Fam220a, Cavin2, Zfp90, C2cd2, Slc6a13, Ube2q2, Actr2-ps1, Cry1, Anpep, Nol8,
DENN2B, Sh3gl3, Foxh1, Arl10, Calhm2, Gtf3a, Rint1, Hlx, Tecpr2, Fkbp8, Nudcd3, Nsa2, Pi4k2a, Galc, Rchy1, Rtl6, Pdlim7, Zmiz2, Pdcd2l, Pik3c2g, Lrp2, Pdk4, Unc119, Aass, Rab24,
Rnf145, Nsun5, Ptgfrn, Btbd6, Ntpcr, Fbln5, Qsox2, Tmem223, Slc7a6os, Nfyc, Prpf38a, Tfpt, Mtx1, Rfc1, Hmbs, Tle4, Rfxank, Zcchc24, Rig1, Cnst, C2cd4b, Ppp6r1, Rsf1, Rnf111, Pkig, Plekha6,
Abhd2, Cdr2, Entpd5, Pon3, Plxnb1, Dynll2, Crebzf, Cyb5r4, Fam43a, Ralgds, Tspan6, Plxnb2, Rnpepl1, Pbx2, Lrrc32, Papola, Fbxo46, Gbp7, Eif2b4, Eid1, Tet3, Agtrap, Arrb1, Hck, Dtnbp1,
Rbpj, Uhrf2, Tpgs2, Pigt, Sfpq, Cdkl4, Prkacb, Stk16, Map4k2, Hspb6, Osgin1, Vav2, COX20B, Os9, Golph3l, Pdzd8, Zdhhc23, Galnt4, Prmt9, Ythdc1, Bcl6b, Mxi1, Ndc1, Scoc, Pcgf5,
Zbtb20, Cyp4f5, Tm9sf1, Ldah, G3bp1, Agap1, Zfand5, Dnajb4, Brf2, Dipk1c, Polr2m, Nfkb1, Cnnm4, Reep6, Adrb2, Edrf1, Slc17a4, Abhd14a, Ifit2, Cyb5b, Ddost, E2f4, Aup1, Med17, Clasp1,
Pigy, Cd14, Fip1l1, Rrp1b, Rnf182, LOC102549726, Rrs1, Csgalnact2, Nucb2, Cinp, Cep41, Ndufaf4, Thoc1, Mt2, Mrpl47, Rabgef1, Dhx38, Itgb1bp2, Clec12a, Pip5k1a, Ppp1r21, Riok2, Slc25a32, Pcsk6, Coq8a,
Zc3h10, Slc35e3, Wrnip1, Sypl2, Polg, Timcc, Mad1l1, Kctd14, Gmppb, Pbx3, Sod3, Zer1, Nudt15, Nfyb, Cbfb, Mbd6, Cabin1, Amot, Higd1a, Habp4, Zfp612, Il17ra, Pde3b, Zbtb8os, Papss1, Ptdss2,
Slc43a2, Zmpste24, Poteml2, Osbpl1a, Acot9, Spring1, Baat, Ninj2, Lzic, Epas1, TGIF2LX1, Crem, Zfp347, Slc30a9, Albfm1, Fbxo11, Med21, Fchsd2, Slc30a10, Dnm1l, Tmem203, Cptp, Tmem37, Zfp426, LOC102550246,
LOC100911806, Aldh1a1, Igsf5, Agpat2, Traf2, Ccl21, Necap1, Akr1c8, Mcub, Capn15, Adar, Ostf1, Cxcl1, Vopp1, Zcchc7, Pnrc1, Zfp654, Gprc5a, Itgb3, Heph, Maff, Syngr1, Acvrl1, Rufy3, Pspc1,
Tmod1, Ptger4, Pdlim1, Bcor, Spred3, Rab7b, Gpnmb, Sgk1, Gng10, Trim26, Nup88, Rnf25, Ppm1f, Fgf21, Akt1, Grhl1, Cyp2d3, Zfp688, Gzf1, Ing4, LOC100909729, Csrp1, Pqbp1, Wdr70, Osbpl7,
Vegfa, Pld3, Gria3, Slc35c1, SUPT16, Lztr1, Mettl2a, Atpaf1, Dll1, Cwc22, Id2, TCPM1, Trmt10a, Fgfr2, Tfdp2, Tie1, Vamp5, Tek, R3hcc1l, Trmt6, Ldlrap1, Ramac, Tomm20, Ccdc80, Cybb,
Pygb, Dcp1b, Slc25a14, Zbtb21, Trim25, Casp7, Relb, Mark2, Atg4b, Ddx18, Mmp8, Galm, Cyb561, Pradc1, Hps6, Fam204a, Nop16, Shb, Cldn10, Ipo5, Slc38a9, Klhl22, Fitm2, Mrps18b, Hars1,
Sgsm3, Atxn3, Ugdh, Nudt5, Hexim1, Rbl1, Synpo, Itgal, Irgq, Zfp292, C1h6orf120, Tbpl1, Ripply1, Chic1, Rnf166, BCL2A1A, Hycc2, Ppox, Hmcn1, Sec11c, Jam3, Pias3, Tsku, Irak1, Lypla1,
Tlcd4, Nup58, Fcgr2b, Klf9, Arel1, Mfsd6, Ccn2, Slc18b1, Pop5, Nudt4, Isoc2b, Ero1a, Adprm, Aqp7, Il6st, Scamp1, Steap1, Flrt2, Stk40, Pard3, Nedd9, Ptk2, Ppwd1, Mdm2, Galnt6,
Hhip, Hid1, Arl6ip5, Dennd3, Ppm1b, Zfp518a, Calml4, Tat, Lrig3, Evi2b, Snx19, Ptprd, Csf1, Fmo3, Rxylt1, Sesn1, Epc2, Fam110a, Stom, Cdc123, Pfdn2, Osbpl8, Dars2, Cnpy3, Siae,
Pnisr, Gja5, Npepl1, Adhfe1, Dstl1, Gad1, Decr2, Kif21a, Arhgap42, Ifngr2, Adh1-ps1, Sprtn, Dsc2, Nr1h4, Pogk, Fam135a, Acsl3, Pou6f1, Adpgk, Grem1, C2h1orf162, Osbp, Calcrl, Grhpr, Wasf1,
Fez2, Cd40lg, Ermard, Ccdc32, Gstz1, Akap9, Nrtn, Chuk, Dusp7, Ipo13, Slc22a25, Ampd2, Pced1b, NAIP3, Ccdc68, LOC102552369, Gtf3c3, Ptprc, Zfand2a, Phactr1, Sema4a, Uggt1, Rangap1, Adgra3, Fry,
Nek7, Sox13, Nme3, Foxq1, Fam76a, Ubac1, Nptn, Ifi44l, Tex264, Adamts7, Magohb, Cnrip1, Ptov1, Agmo, Slc16a13, Chd3, Ahnak, Rasa3, Acot3, Bclaf1, Synm, Eva1c, Nfkbib, Rbm8a, Pde12,
Mbd1, Poglut3, Prodh2, Tead4, Wdr45, Zfp322a, Nav2, Mettl9, Ammecr1l, Arfip1, Lage3, Bltp3a, Zfp668, Tmem176b, Pdia3, Wasl, Hexb, Nubp2, Zfp512b, Isy1, Lmcd1, Zfp697, Fads2, Dnajc22, Ces1d,
Slc40a1, Mapkapk2, LOC100912041, Tap1, Slc22a18, Jchain, Mmd2, Cilk1, Etv6, Cherp, Lpin1, Spa17, Ptrh2, Tk1, Icos, Tpcn1, Cbfa2t2, Sdad1, Tmem127, Ccny, Asxl2, Zfyve1, Eif3b, Tns3, H2az1,
Lrp6, Gnb1, Sox4, Gchfr, Hopx, Slc44a1, Arfip2, Por, Rras2, Spry1, Ablim3, Ccdc120, Paqr7, Pgcka1, Cdc27, Irs3, Tnfaip8l1, Ehd1, Cd200r1, Btbd10, Pkn1, Dmgdh, Creg1, Tlk2, Slc35f6, Rasgef1b,
Cdca4, Ell2, Ostn, Trappc5, Rassf8, Mavs, Donson, Txndc15, Zc3hc1, Osgin2, AK3L2-PS, Sec61b, Stat3, Bst2, Ssr3, Tagln2, Iqgap2, Mtss1, Cspp1, Abce1, Zfp593, Emp2, Tmem38b, Gtpbp1, Asph,
Apbb2, Sorbs3, Trmt61a, Etv3, Mapk9, Gnptab, Abhd8, Stradb, Pigm, Get4, Ca2, Zdhhc13, Tnfrsf21, Nudt9, Zbtb34, Dipk1a, Tada2b, Stard3nl, Ifnar2, Mrpl51, Commd1, Aqp1, Il2rg, Nfil3, Asah1,
Hspbap1, Arsa, ZNF32, Rnd3, Arhgef18, Copz2, LOC100911553, Drgx, Itgav, Alkbh4, Eed, Rnd1, Lcmt1, Med6, Mmp12, Usp9x, Tkt, Zfp384, Ube2d3, Bco1, Proser2, Sigirr, Abcb8, Nol9, Hook3,
Fbxw9, LOC100912606, Atf4, Cltb, Tnfaip6, Dnaja4, Slc66a1, Zfp664, Arl4c, Tm7sf3, LOC100911950, Colgalt1, Gfm2, Spop, Mrm3, Rhbdd1, Pdha1, Trmt1l, Rnf41, Csf2, Fgd4, Tram1, Ltap1, Cyp2j4, Nr4a2,
Bmp5, Plekhg3, N4bp2l2, Fam174c, Chmp1b, Mdp1, Mtmr10, Pisd, Ap2m1, Acbd4, Zkscan5, Tubb5, Vnn1, Aida, Tmed3, Prrg4, Jade1, Niban1, Fbxw5, Gle1, Smyd5, Aldh1a3, Nos1ap, Dpyd, Tom1l1,
Ppil3, Zfyve16, Itm2b, Lamtor2, Kif18a, Tspan13, Atxn2, Ddx52, Igf1r, Rnh1, Spsb1, Atp8b2, LOC102549203, Hbegf, Prox1, Tnfrsf11b, Grsf1, Smad2, Ift70b, Cds2, C1galt1, Prdm4, H2BU2, Hmox2, Plcb4,
Krt20, Lgr4, Sp2, Igsf10, Jcad, LOC257650, Tmem64, Uimc1, Slc6a9, Appbp2, Rbm17, Socs2, Jkamp, Zswim1, Itga7, Itpk1, Bhlhe40, Rabgap1, AKR7A5, Npr1, Atf5, Naa60, Gnptg, Pink1, Elp4,
Ssr4, Aif1, D2hgdh, Mex3d, Slc35f5, Havcr1, Tmub1, Sdc4, Stard4, Slc33a2, Scrib, Srgn, Socs3, Exo5, Pmepa1, GM20517, Zmynd19, Uqcc5, Czib, Hjv, Plekhh3, Cndp1, Nudt18, Acox3, Mib2,
Gpd1l, Armcx4, Adh4, Srbd1, Copg1, Usp46, Mga, H2al2l, Pdlim2, Lsr, Gabpb1, Arl6ip4, Pon2, Cidec, Epb41l5, Mmut, Tubgcp6, Aadat, Rnf19a, Fbxl3, Luc7l1, Hspa14, Ptpn1, Itfg2, Ppid,
Tdp2, Mgst2, Tmem204, Ube3al1, Eif1ax, Igip, PRSS43, Oaz2, Clic2, Mllt3, Cep57l1, Trim3, Slc10a1, Cct4, Nucb1, Pwwp2a, Dap3, Ankrd27, Vps13b, Kcns3, Psd3, Anapc2, Patz1, Shf, Fbn1,
Ppp1r13b, C1qc, Nostrin, Scn1b, Coq10b, Zfp455, Inmt, Washc2c, Nit1, Ccdc59, Ampd1, Elk4, Plekhf1, Nabp2, Fkbp11, Nfrkb, Oaf, Ccn1, Tmtc3, Zhx2, Igfbp2, Il1r1, Kmt5b, Fem1a, Zmat1,
C20h6orf136, Nop56, Aldh9a1, Alkbh2, Numb, Fsaf1, Sh3bp5, Adnp2, Mllt10, Pold2, Dmpk, Dapk1, Zfp653, Smn1, Prmt7, Ctsf, Abhd17c, Itgae, Deptor, Rtn1, Nr0b2, Rab3gap1, Spidr, Tmem179b, Emc9,
Tmem184c, Dpp7, Sec31a, Krabd3, Fam117b, Fubp1, Pnpla8, Bbs4, Rnmt, Mtrr, Araf, Gfra3, Pom121, Zfp496, Reps1, Apoa5, Cnih2, Trim37, Ppp1r37, Naxe, Hcls1, Tnfaip3, Slc16a7, Ghitm, Eif2b5,
Atxn1l, Lrrc24, Dock9, Ak6, Hmx1, Slc22a1, Icam2, Msmo1, Tial1, Mrps23, Srfbp1, Satb2, F9, Tmed1, Ccnk, Mcfd2, Mrto4, Cyp4a1, Cpped1, Fgfr1op2, Ruvbl2, Nutf2, Prr3, Map3k8, Ywhaq-ps1,
Lpl, Cobl, Mttp, Zxdb, Adi1, Alyref, Atp8b1, C15h14orf119, Fn3k, Chd6, Usp3, Ssbp3, Stard13, Dhx16, Dhrs4, Plbd1, Anapc11, Pias2, Hcfc2, Snx27, Phlda1, Gcdh, Dhx36, Mtrf1, Acad8,
Itgbl1, Pde2a, Hsd11b2, Cks2, Gabbr1, Ddit4, C1S1, Ptdss1, Carf, Jag1, Isg20, Angptl4, Clcc1, Zfp800, Serpina3n, Ezh1, Klf2, Pkn2, Daxx, Gmeb2, Ugt2b34, Prkaa2, Ldlrad4, Pcsk9, Trub1,
LOC100911534, Tango2, Nectin1, Nprl2, Pdpr, Rasip1, Sfi1, Rhpn2, S100a8, Dnajb6, Svip, Bspry, Abca3, Csad, Grk6, Mtfr1, Gpsm2, Klhdc3, Acer3, Snx17, Epha2, Zbtb48, Polr1h, Ch25h, Ikzf5,
Pim3, Tpra1, LOC100911221, Optn, F8, Neo1, Prmt3, Prps1, Aff1, Rnaseh2c, Arhgap18, Gcnt4, Sat2, Hspa4, Plpp7, Adnp, Dhtkd1, Baz1a, Ndel1, Rad54l2, Cers6, Anks3, Ndufb10, Elp5, Mfsd12,
Zzef1, Rtcb, Cobll1, Csnk2a1, Dtx2, Polg2, Tut7, Tmem140, Angpt2, Emc6, St6galnac6, Baiap2, Rex1bd, Ddx20, Tm2d2, Tnfrsf14, Dusp1, Paip2b, Mrpl13, Cenpb, Dhx40, Coro1c, Cdyl2, Lpcat3, Erbb3,
Fabp5, Pigk, Ccdc112, Lrrc57, Kti12, Brix1, Csf1r, Agtpbp1, LOC102555635, Tcf7l1, Rnf125, Inppl1, Mtap, Tbc1d9, Atxn7, Lratd2, Tmem177, Hykk, Dlc1, Zbtb10, Cgrrf1, LOC102548267, Aprt, Apln, Tsen15,
Bloc1s4, Egln1, Pebp1, Dnajb14, Msrb3, LOC102553917, Gbp2, Mto1, Sec16a, Adck5, Dync1h1, Sparcl1, Ifitm1, Aebp2, Khnyn, Rab5a, Zfp385a, Bud13, Azin1, Ephb6, Ezr, Gabarapl1, Slc22a23, Rab34, Hectd4,
Prkag1, Aig1, Tmem41a, Sirpa, Rad51c, Rabggtb, Gba2, Tra2a, Prkar2a, Tbp, LOC100912188, Tbl1xr1, Bbs9, Ppp1r3b, Med7, Mcmbp, Cops6, Gcn1, Zfp36l1, Tbc1d9b, Shisa3, Arglu1, Aldh4a1, Nthl1, Ankrd44,
Adamts8, Rps6ka4, Spata13, Smim12, H1f0, Ppp1r10, Ppp3r1, Heatr5b, Hacd3, Msx1, Npdc1, Bcas3, Ptgr2, Furin, Ddx28, Ldlr, Ttll10, Cdk17, Myo7a, Snapc2, Zfp219, Yars1, Fabp3, Brwd3, Nktr,
Drosha, Ets2, C8h11orf65, Arv1, Ndufc1, Sdf2, Ext1, Scly, Cd48, Arid1a, Shmt2, Bag4, Ly75, Cd59b, Slc25a10, Itga6, Pmm1, Sumo2, Nacc2, Plekha3, ALDR5, LOC102554796, Abhd12, Eif2b1, Slc7a1,
Vps33a, Ccrl2, Trrap, Galk2, Popdc2, Actn1, Sec22a, Vipas39, Znhit6, Palmd, Uaca, Eef1d, Cebpd, Crbn, Unc79, Trio, Ctss
